# GSE120612 6 V 0 ETOPOSIDE HUMAN

Organism: Homo sapiens
Source: Enrichr library RummaGEO DrugPerturbations 2025
Set type: genes differentially expressed after treatment with a drug or compound
Resource: https://rummageo.com/

Up-regulated or higher (1242):
LTA4H, FOXRED2, SARS2, H1-10, ZSWIM4, LGR5, CDC6, KLHDC7A, ALDH18A1, SOX7, RNF138, LYSMD4, PER1, ZMAT3, NOSIP, AURKB, UBE2L6, MPPED2, ITPR3, SRSF5, EPOP, IL4I1, HLA-F, ANKRD65, FTSJ3,
SMIM29, C3orf62, GADD45A, SMARCB1, BAX, SNRNP48, TAF12, EPB41L1, VAPB, WDR11, CYFIP2, MCM8, PTGDR, IER3, TERT, CDK11A, ESF1, C2CD3, TBC1D17, NPIPB5, ZNF212, DUSP12, ZNF428, ATE1, RRN3,
GARS1, ZBED1, GTPBP3, LRRC14B, PLXNB1, SP4, DUSP14, BDH2, DDX5, RNF122, DOLPP1, PRPF31, E2F1, DUSP2, ATP8A1, PMM2, MPZL1, ZNF3, IFITM2, BCL6B, HES2, SEPTIN8, HLA-DRB3, ZNF703, ZCCHC7,
BLNK, CXCR4, POU5F1, ZHX2, PDCD11, DNMBP, CIC, GPR174, TRIM26, LIMK2, KIAA0753, SLC18B1, ZSCAN18, GPSM1, KDELR2, TTC4, BRPF3, CTC1, HIF1AN, PRR7, INKA2, SCNN1B, CSRNP2, OR56B1, RRP1B,
KIF13A, CHST2, MYO1B, APBA3, APOBEC3G, TNFRSF10D, CYSRT1, IGLL5, ZNF33B, FBL, CYTH2, PCDH9, MCUR1, VILL, ZFHX3, RAB11FIP3, KCNQ5, CASK, PPRC1, CRIM1, PRDM11, CLEC2D, SPARC, MCF2L2, LIMD2,
ANAPC16, SPTAN1, KDM5A, WDR47, HLA-DRB4, ST6GALNAC4, FAIM, TNFRSF10B, PTK7, CCNT1, UTP14A, MTMR1, ADNP2, C12orf43, ZKSCAN8, PCDHA4, PIK3AP1, AP3S2, CACHD1, CIITA, WDR83, SLC16A6, RNASEK, GOLT1A, SLC12A7,
NFKB2, TRIB3, ALOX5, HS6ST1, ADARB1, CNDP2, CHST15, AKR1B1, PABPC1L, CBX4, KCNN3, SERPINE2, PAX5, SEC31B, TMIE, PARP12, KCNJ12, PRKD2, TNFAIP3, CTDNEP1, PPM1D, GTSF1L, ARHGAP9, FOSB, EEFSEC,
PRKRIP1, PIP5K1A, BTN2A2, TINF2, LEF1, CCDC154, VARS2, F12, CARS1, RHOH, PTGDR2, NEURL4, PEPD, GDNF, H3Y2, FMNL3, RABEPK, MAGED4, AMOT, RPS27L, TNFRSF13C, NKD2, TESPA1, RASD1, PPP1R16B,
BTN3A1, HIP1R, NEU3, ITPRIPL1, SLC23A1, PCNA, CFAP70, EPB41, TRIM55, MREG, LRIG1, ACADSB, PFKM, DTX4, CHN1, BPHL, RRP12, TUBA1A, TCL1A, DCTPP1, ACBD7, C1orf122, DSCAM, DENND11, AFAP1L2,
MCRS1, ABCD4, DND1, ADPRHL1, TP53, PGBD1, ZNF286A, ENO3, CCDC86, CCDC124, ECE1, USP22, RAD52, JAK3, BBX, PKIG, TCERG1L, BMP1, DNAH1, SPAG7, HTRA2, BBC3, NIBAN3, ENO2, PPP2R3B,
PARP6, AOC3, SHMT2, SEC14L2, TAFA5, LPIN1, IGF2BP3, XPC, CHCHD7, MT1G, IL1B, ACTA2, ALMS1, PGM1, PPP1R10, EGFL8, TSPYL2, MEX3A, POU6F1, DHX57, PSMF1, NCKAP5L, HIVEP2, CPT1C, LCAT,
TYMS, TRIM22, EDC3, GNL1, TRIM32, NAV1, CLMN, ELAC2, RAG2, CSF2RB, APOL3, AKT1S1, NTPCR, NOLC1, NPIPB3, CDK2AP1, TUBB2A, BORCS6, DDIT4, QRICH2, CCL4, TTYH2, KMT2D, NADSYN1, QTRT1,
RIPK1, ZNF48, ATP2A1, TIGAR, LLGL1, MIS12, WDR74, ITPRIP, NFKBIA, RASAL1, CSTF2T, ESAM, MBD4, TRIM9, B4GALNT3, POLR1H, OAS3, PLPP1, NXF1, CCDC77, GLRX, LNX1, CCHCR1, CARMIL2, FAM171A2,
SCD, NFIA, IL21R, ZNF37A, ZNF219, SIRT5, ALLC, SLC7A6, EEF1A1, GPRIN1, DHRS11, EIF4A3, C21orf91, MCUB, CDH24, SCART1, MAPK8IP2, USP43, VIM, PLAU, BTG1, SMTN, CASP7, SEC23B, BCL2L1,
TSR1, DYNLL2, ACSF2, C12orf57, PLD2, PITRM1, RGS9BP, FASN, ZBTB21, DHX32, CDR2, BLOC1S2, MINDY3, NFKBIB, RETSAT, PSME1, DERL2, KCNJ2, ATG2B, GPR155, RPAIN, PHACTR1, HLA-A, KCTD17, MDC1,
SFXN5, GRK5, LRRK1, STC2, PI4K2A, DNPEP, SRFBP1, DHX33, WIPF1, CSKMT, MPP3, CUEDC1, DOK7, ACAD11, PMAIP1, TRIM5, DBH, CCDC157, MRPL46, ZNF337, IMPDH2, MAP1LC3B, PPP1R13B, CCDC174, CRTAC1,
SEPTIN6, PARG, VEGFA, DDX56, RIMKLB, GMNN, MAP3K9, ZBED3, PHLDB3, VAMP2, MEX3B, IP6K2, COL11A2, SAC3D1, SRSF7, SEMA4D, C1QBP, PSMA6, PINX1, SGPL1, NUDT11, TUBGCP5, CLDN15, CEMIP2, AMH,
FGF19, SLC25A4, NEURL1B, SFRP5, MRPL32, GBP4, MSX1, BCAR3, GTPBP6, BCL11B, SENP2, DOCK9, SAE1, CHRFAM7A, MXD1, EDA, SMYD4, SESN2, RHOBTB1, ID3, MCM7, MYBBP1A, SAFB2, MAGED1, MLF2,
TMCC3, DUSP28, MAP2K3, PEX5, ZNF79, XBP1, POLR1A, NDUFAF8, GCDH, BCL9, MRPS26, RPP25L, DNAJC6, KDM6A, ZNF202, FLYWCH1, ARHGAP23, RND1, TRIM38, AUTS2, BCL3, IL17D, NECTIN4, TMSB10, NOP53,
TOP3A, RARG, NSMCE4A, EIF1, ECI1, FPGS, SLC5A6, RPS6KB2, ALOX12B, PLVAP, SARS1, TAF3, TNFSF4, MARCKSL1, SGSM2, SLC50A1, CD59, USP36, AP5S1, WBP11, ORMDL3, TP53INP2, CALM1, TLNRD1, TMEM132A,
YBX3, FDXR, NHSL1, BUD31, EDN1, EGR3, DNHD1, ATP8B2, NR4A1, MRPL49, DPEP1, DHCR7, NUDT9, CSF1, SNX5, MFGE8, RBM23, MVK, GAS7, PRKAB1, GLTP, NOPCHAP1, DUS3L, GREB1, PELP1,
IRX1, CRACD, ZNFX1, CYB5A, PCGF3, PNPO, RPS3A, PLSCR3, HNRNPA0, SLC6A3, ING3, WDR59, EPC1, ATPAF2, AK4, PDGFA, GNA15, HPS4, COLEC11, KLHL25, SFXN2, FKBP11, NFIL3, HLA-DMA, FCRLA,
S100A1, OSBPL11, KLHL21, CPAMD8, RALGPS1, ADAMTS16, HDGFL3, LDB2, TTF1, JADE3, GPT2, DNTT, ATF4, SRSF2, ARIH2, CCDC22, FLNA, APOBEC3F, IFIT3, PHF21B, TSR2, ZNF831, ATAD3B, USP11, MCU,
DCAF1, MPV17L2, RAB30, HOOK2, PRPF18, RPL17-C18orf32, CERS6, LARGE1, SDC1, GAL3ST4, CAPN13, TRMT61A, CENPU, IL2RG, HLA-DPA1, IL22RA1, IBA57, MSI2, BCL6, CALML6, TKT, NDUFAF5, ARPP21, ABCC5, CLEC20A,
TNF, WRNIP1, AOC2, USP5, IDH3B, ATAT1, TENT4A, TXNL4B, APOBEC3C, ZNF425, DDB2, GAK, CYP27B1, B4GALT1, NCOA4, ZPR1, NIPA1, OAT, NLGN2, AK8, ADAMTS7, SPATS2, SPMIP9, ALDH5A1, DNMT3B,
OSBPL3, MARCHF9, LMTK2, CD72, PLXNA3, FADS2, PLCL2, ATF5, ZNF384, CCL1, VWCE, SLC16A10, DCP1A, ETS2, CRACR2A, JUP, TP53I11, FOXO6, DNAJA1, EXOSC6, PTCD1, HSPA5, REV3L, ARID5A, BDH1,
PRDX1, INO80C, CCSER2, C1D, IKZF2, WDR6, NFKBID, EAF1, PLEKHG1, PIDD1, NUP153, RIOK1, VMO1, ERGIC1, ULK4, ANKRD27, DUSP16, PHETA1, NCOA5, INSL3, URB1, ARL4D, BNIP1, UMODL1, PPAN-P2RY11,
GPR137, DTX1, HRK, CHI3L2, AKAP3, LZTS3, ZBTB39, POLH, CPNE7, LUC7L, RHOB, FOXO1, TRIM27, MRPL48, FANCA, SPTBN1, IGF1R, FAM234B, IRF7, WDR73, PSMC4, FTSJ1, NRP2, WHRN, DVL2,
THNSL1, APBB2, DNAJC9, LSR, ZC3H7A, KLF6, TMEM268, TRIAP1, TASOR2, MYH3, DDAH2, SLC25A21, FOXL1, PRNP, CLEC14A, HERPUD1, VAMP1, CEP250, LYAR, PDLIM1, HES6, TSPAN9, HEMK1, RAB3IP, ZNF211,
HAPLN3, LMBR1, ZNF814, KIAA1671, TRIB1, EPHA2, CSMD1, DDI2, MOGAT3, SARDH, ERCC3, KDM6B, SALL2, RAPGEFL1, ANKH, C6orf62, E2F2, CLASP1, PTPRA, PRR3, EIF2AK3, KANSL2, SLC24A1, JOSD1, ZFYVE1,
PHB2, RMC1, PCBP4, ECI2, STARD9, SOCS2, GRIN2C, SLX9, NAT10, GPR176, FAM222A, SYNE1, ZNF547, MC1R, CD9, BACH2, PPP1R18, FBXW8, LTBP4, NPY, ABCF1, SORBS1, NPL, C14orf132, TBL1Y,
PRKX, INSIG1, ICAM1, CD53, ALDOC, ADIPOR2, ERC1, ANKRD33B, ALDH4A1, CEACAM1, ICOSLG, EPB41L5, ADAMTS10, GOLGA8B, PM20D1, ATP2A3, MANF, LRP6, NFKB1, CTHRC1, YARS1, JUND, LTBP3, MIB2, RFX5,
CWF19L1, FOS, LGALS3BP, MICAL3, VEZT, MAGED4B, CDC42BPA, IRGQ, CCNB1IP1, SLC25A25, VPREB1, CD24, MACROD1, RANGRF, SIRAL2, COLEC12, MAPKAPK5, ZKSCAN2, FCRL5, SOX4, RIC1, TIFA, NATD1, SMARCD1, ITFG2,
CHAC1, ADA, PITHD1, SIN3B, ASMTL, AFMID, GCSAM, SERPINE1, TAF4B, RBM17, SUN1, SERTAD1, RPS9, FBH1, FUZ, EPHB4, ZAP70, MSLN, HLA-DRA, CCDC117, OR52N4, TRIB2, CAMK1D, ABCB9, GTPBP4,
PAF1, PPP1R15A, SKIC3, AEN, GPAM, VDAC2, MYO5C, MCC, ABHD3, DRAXIN, ABHD4, DHX58, ICE1, FERMT2, CNTROB, PNMA8B, ISG20, SLC7A5, MACO1, DUSP22, CASZ1, ZFP36L1, RPS4X, GTF2H4, ZNF423,
PRDM2, MRPS9, GLYCTK, SLC6A9, ENC1, MEF2A, AMER1, SGK1, CASC3, WRAP53, MEPCE, BTG2, NRN1, CD200R1, CROCC, BNIP3, DTNBP1, DECR2, MAP1B, SPRY1, CROT, GARIN1A, LTO1, PFAS, NDEL1,
HIVEP1, COL27A1, NKAIN4, NOB1, PELI1, IER2, NBPF1, ZC3H8, PTPRS, ARVCF, RPL39, ESPL1, TULP4, STX5, CTIF, TCF7L2, MSGN1, MTHFD2, ARFRP1, LDLR, TMEM114, CD83, SMG6, HLA-E, TEAD4,
NSUN2, NPIPB4, EML6, GRID1, MYLK, CYRIA, CUTC, COL9A3, MDM2, COBL, CELSR2, CACTIN, PITPNM2, CRYBG2, ASNS, NCOR2, TPI1, DHX16, HLA-C, PDPR, KIF26A, ZNF558, BMS1, HERC5, HLA-DRB1,
KAZN, NXN, FCRLB, IGSF3, MTCL1, SCML2, KCNA6, TIMM23B, CFAP20, ATF3, GNG2, AHDC1, PRKCH, SPATA13, FXR2, IER5, COQ10A, TIMCC, ACTR8, AKAP13, UGT3A2, ERAP2, BTN2A1, RELB, TM7SF2,
NSUN6, NOP56, BSDC1, PHLDA1, MNT, MRRF, CLUH, TIAM1, RILPL1, GLRX3, SESN1, NUDT5, CAPSL, POLR3A, PACSIN3, SOCS1, PGF, TAX1BP3, GSDMB, LIF, TRIM39, HEXIM1, DDX47, ISG15, BRD2,
ZFYVE27, KREMEN2, ZDHHC11, SPTBN2, RABGGTB, TRAPPC14, SLC44A2, OSBPL6, RPL36AL, DENND2D, MCM10, RNF19B, ANKMY1, HMGCS1, PTPRE, HDAC7, HACD3, PEAK1, STIM2, CRLF1, SEMA6C, MEX3C, TMEM52, MYD88, HES7,
TRIM3, IKZF3, SPINDOC, MPRIP, SYNRG, TFDP2, MLLT11, EIF5AL1, CGN, RPL41, TOB1, RFTN1, FAM193B, SHF, SNX22, HBEGF, CORO2B, CCT2, PPP1R3F, MT1X, IFI30, CILK1, NXT1, SRSF8, UNK,
ACER2, EIF4B, MTG1, NADK, DDX51, VPREB3, PIK3R3, SYNE2, POLM, CUEDC2, WDR18, PLK3, MMAB, SBF1, C11orf96, DRG2, WWC3, ZNF608, CHRNA4, FKRP, ARFGAP1, MGAT5B, SORD, RBM38, RAPGEF5,
IRF1, FAM117A, TAGLN, VASH2, DDX23, ITGA6, ZSCAN16, GCH1, A1BG, AFDN, KIF3A, REEP2, RPS24, SPRN, TBC1D4, CYLD, MKNK2, CBX2, ZBTB5, SENP3, NCOA3, ITPA, LSM14B, EIF4A1, UTP4,
CD248, IPO5, IFI16, WHAMM, CSRP2, IMP4, GINS3, UBXN1, MYO18B, PSPH, COPS3, SLAIN1, PODXL, CLASRP, PRKCE, TRAF4, ABT1, MANEAL, DBN1, TRIO, EIF3F, TPO, TNFSF9, SMOC2, MCAM,
PSMC3IP, PIM3, ARMH4, GATB, TRAF3IP2, APOBEC3D, TRAF1, GPC2, NFKBIZ, CCDC107, TJP1, EZH1, FIZ1, ELP5, TNPO2, MYH10, CD79B, DXO, IL7R, YRDC, EGR1, ZNF426, C3orf52, APOBEC3H, TWNK,
SLC3A2, METAP1D, CDC25A, BCL7A, CDKN2D, GFOD1, KANK3, PAQR6, KLHL14, MUC16, ZNF184, CCNL1, RBBP8, FMNL2, DDN, HNRNPF, AASS, TGFBRAP1, MAP4K4, SLC29A2, DDIT4L, BRMS1L, SCML1, E2F7, STN1,
SERINC5, TIMM44, CCNJL, RPL37A, STK32B, PLEKHA1, GNG7, H3-3B, HAUS5, PROSER2, SETD7, CHRDL1, SRSF6, SOAT2, MICB, RPL10A, CD19, SLC20A1, GRB10, TSPAN14, LONP1, EMD, RNASEH2A, PPFIA3, VANGL2,
RPL26, PTPRCAP, TYSND1, SELENOK, PDGFRA, GUCY1A1, PHLDA3, N4BP3, PSD2, OGA, DRAM1, FEM1C, TRMU, PAG1, DNAJB5, SBF2, CD40, OR7D2, BLVRB, ZFTA, SET, ABCF2, AVEN, HIPK2, CD96,
GARRE1, SLC12A4, CPXM1, DDIT3, JUN, IRAG2, VPS37B, SECISBP2, DCP1B, PRPF19, HRNR, ACOT7, EFNB2, TRUB1, RABGAP1, FAM53C, HLA-DOA

Study: GSE120612
